Ewsr1 Influences Direct Indirect GSE98836 1
Homo sapiens, Enrichr library RNAseq Automatic GEO Signatures Human

Study: GSE98836
Set type: genes differentially expressed between conditions of a GEO RNA-seq study

Up-regulated or higher (250):
ABCA1, ABHD17C, AC073621.2, ADAM8, ADCY10P1, ADI1, AKR1B1, ALOX5, ALPK2, ALPP, AMH, AMY2B, ANKRD1, ANXA1, ANXA8, AOX1, APOL6, ARHGDIB, ARK2C, ARNT2, ATP1A2, ATP2C2, ATP6V1G2, ATP8A2, AZIN2,
BBS2, BCO2, BICDL1, BMERB1, BNC1, BNIPL, BTD, C17orf67, C1QL4, C1QTNF3, C1R, C1S, C20orf204, CACNA2D2, CACNG6, CALCOCO1, CCDC71L, CCNE2, CCRL2, CD9, CDH5, CEBPE, CES1, CES1P2, CFB,
CGA, CLMP, CMKLR2, CNTF, COL13A1, COL16A1, CORIN, CTSB, CTSF, CTSK, CTSL, CYP11A1, CYP21A1P, CYP21A2, DKK3, ECM1, EFEMP1, EHF, EMP1, ERCC6L, FAM114A1, FAM167A, FAM167B, FGF1, FGF19,
FHDC1, FRMD3, FSTL1, FZD4, GBP3, GCNA, GDA, GFPT2, GK, GKN1, GKN2, GLMP, GNE, GNRH1, GNRHR2, GOLT1A, GPCPD1, GSTM2, HBEGF, HERC5, HEXIM1, HKDC1, HRCT1, HSD11B1, IFIT1,
IFIT2, IGFN1, IL18, IL1A, IL1B, IL7R, ING4, INHA, ITGA1, ITGA2, KCNS1, KIAA1614, KISS1, KLHL3, KRT14, KRT15, KRT16, KRT16P1, KRT16P6, KRT34, KRT8, LAMA1, LAMB3, LAMC2, LAPTM5,
LBH, LETM2, LGALS12, LGALS9B, LGALS9C, LIPA, LRP11, LYPD3, MAML2, MAPK13, MARCHF4, MARCO, MARVELD1, MAT2A, MC1R, MCL1, MED9, MFAP5, MMP1, MMP14, MPZL2, MROH6, MT2A, MTUS2, MUC13,
MUC16, MYEOV, MYO1G, NCEH1, NCF2, NID1, NMNAT2, NPC1, NRP1, NT5E, NTRK1, NXNL2, OPN1SW, OSBPL7, OSCAR, OTUD1, P2RY11, PALM2AKAP2, PAM, PAQR6, PDE2A, PDE4DIP, PDGFRB, PDP1, PEAR1,
PEX5L, PHLDA1, PLAAT2, PLAT, PPAN-P2RY11, PPP2R2B, PRDM10, PRKCH, PRKX, PRNP, PTGES, PTPRE, PTPRM, RAB26, RAB27B, RAB41, RARS1, RASD1, RASD2, RBM15, REEP1, REN, RGS2, RNF208, RP11-203F10.1,
RP11-566K11.2, S100A3, S100A4, S100A6, S100A9, SDCBP2, SDR16C5, SERPINB1, SERPINB3, SERPINB4, SERPINB8, SERPINE1, SERPING1, SFTPB, SH3KBP1, SHOC1, SLC12A8, SLC16A4, SLC1A3, SLPI, SMG1P7, SOWAHC, SPANXB1, SRGN, STC1,
SYN1, TFF1, TGFBR3, TGM1, THBD, TIMP1, TMEM154, TMEM156, TMEM158, TMEM255B, TNC, TNFRSF10D, TNS4, TNXA, TNXB, TXK, ULBP2, VSIR, VWA5A, WDR86, WNK4, WNT5A, ZDHHC11, ZNF114, ZNF185

Down-regulated or lower (250):
AAMDC, AARS2, ABTB2, AC004381.6, ACAD11, ACTMAP, ADCK1, ADNP2, AGO4, AKIRIN1, AL589743.1, ALDH1L2, ALPL, ANAPC16, ANKHD1-EIF4EBP3, ARHGEF39, ARIH1, ATF3, ATF5, ATP1B3, AURKA, BCL2L13, BEST1, BIRC5, BMP2,
BPHL, BRD1, BRD9, BRSK2, C6orf47, CASP9, CATSPER2, CCDC142, CCDC71, CELF1, CEP72, CES3, CHD1L, CHMP1B, CHPF2, CIRBP, CLN6, COL1A1, COMMD7, DACT2, DBF4B, DBNL, DET1, DFFA, DNAJC16,
DNAJC30, DNASE1, DOK7, DUSP2, DUSP8, DZIP3, EGR1, EMC9, ERMAP, ESYT2, EWSR1, EXOG, FAM120AOS, FAM86EP, FAM86JP, FBXW4, FECH, FERMT1, FHIP1B, FHIT, FHL1, FOXC2, FOXK2, FOXL1, GABPB2,
GALNT2, GALNT7, GGACT, GLIS2, GNAL, GOLGA2P7, GPD2, GRHL1, GRK6, GTF2E2, GTF2IP13, GTF2IP20, H1-0, H2AX, H2BC11, HLA-B, HLA-C, IARS1, IFT38, IFT56, IPO5P1, ISG20L2, JMJD4, JUN, KIF24,
KIF26A, KIF2C, KLF10, KLF4, KRT8P33, LATS2, LONRF3, LRRC37A16P, MAP7, MAPK4, MARS2, MDC1, MEF2A, METTL27, METTL8, MFSD12, MGAT2, MLEC, MMACHC, MMP17, MRO, MRTO4, MTHFSD, N4BP1, NAV2,
NFIL3, NFKB1, NHS, NKD2, NOL9, NR2F2, NR4A2, NR4A3, NUDT19, OIP5, PAFAH2, PAK4, PDCD11, PDE3A, PDK4, PECR, PFAS, PHF21B, PIGV, PKP3, PLEKHG4, POLA2, POLR3C, PPARGC1A, PPP1R9B,
PREP, PRPF38B, PRR3, PRR34, PRXL2C, PSMB4, PTGR3, PTPN21, PXMP2, RAD52, RBM28, RBM5, RGS16, RHOB, RP11-111K18.1, RP11-15H20.8, RP11-55J15.2, RPRM, RPS6KB1, RREB1, RRP7A, RTL6, SAMD11, SCAF8, SCMH1,
SDSL, SEMA6C, SIK3, SIPA1L1, SLC19A1, SLC22A4, SLC22A5, SLC25A13, SLCO3A1, SMIM2, SMPD2, SNAI2, SNAP25, SRBD1, SRSF2, SRSF3, ST6GALNAC6, STAG3L4, STX17, STYXL1, SUV39H2, TBC1D30, TBX3, TBXA2R, TCTA,
TCTN1, TCTN3, TFRC, TIMM23B, TMEM175, TMEM184A, TMEM234, TMEM250, TMEM268, TOMM34, TOMM40, TPM3P9, TPPP, TRAPPC9, TRMT10B, TRNP1, TTC21A, TTF2, TTPAL, TXNIP, USP25, USP36, UST, UVRAG, VCL,
WAC, WDR31, WDR4, WNT10B, WSB1, XPR1, ZBTB7C, ZFP42, ZFYVE9, ZKSCAN3, ZNF200, ZNF324B, ZNF326, ZNF346, ZNF398, ZNF48, ZNF584, ZNF586, ZNF639, ZNF664, ZNF710, ZNF777, ZNF780A, ZNF786, ZNF79
